LJP009 HA1E 24H-PF-3758309-0.12
Homo sapiens, Enrichr library LINCS L1000 Chem Pert

Set type: genes differentially expressed after treatment with a drug or compound
Resource: https://clue.io/

Up-regulated or higher (50):
- HTATIP2 (HIV-1 Tat interactive protein 2)
- CYP1B1 (cytochrome P450 family 1 subfamily B member 1)
- ID2 (inhibitor of DNA binding 2)
- CPT1A (carnitine palmitoyltransferase 1A)
- H2BC7 (H2B clustered histone 7)
- EPS8 (EGFR pathway substrate 8, signaling adaptor)
- CMAHP (cytidine monophospho-N-acetylneuraminic acid hydroxylase, pseudogene)
- CYFIP2 (cytoplasmic FMR1 interacting protein 2)
- GDF15 (growth differentiation factor 15)
- H2BC12L (H2B clustered histone 12 like)
- H2BC6 (H2B clustered histone 6)
- H2BC5 (H2B clustered histone 5)
- MAPKAPK3 (MAPK activated protein kinase 3)
- HSPH1 (heat shock protein family H (Hsp110) member 1)
- FOXG1 (forkhead box G1)
- SLC47A1 (solute carrier family 47 member 1)
- RUNX3 (RUNX family transcription factor 3)
- ABLIM1 (actin binding LIM protein 1)
- HOPX (HOP homeobox)
- H2BC12 (H2B clustered histone 12)
- TESC (tescalcin)
- NEBL (nebulette)
- MGLL (monoglyceride lipase)
- NELL2 (neural EGFL like 2)
- H1-2 (H1.2 linker histone, cluster member)
- CD55 (CD55 molecule (Cromer blood group))
- SNAP25 (synaptosome associated protein 25)
- NPEPL1 (aminopeptidase like 1)
- WDTC1 (WD and tetratricopeptide repeats 1)
- RAD51C (RAD51 paralog C)
- STXBP1 (syntaxin binding protein 1)
- PI3 (peptidase inhibitor 3)
- INSM1 (INSM transcriptional repressor 1)
- POU4F1 (POU class 4 homeobox 1)
- TAC1 (tachykinin precursor 1)
- RGS2 (regulator of G protein signaling 2)
- NQO1 (NAD(P)H quinone dehydrogenase 1)
- MTCL1 (microtubule crosslinking factor 1)
- CBR3 (carbonyl reductase 3)
- NFIB (nuclear factor I B)
- TNFRSF10B (TNF receptor superfamily member 10b)
- DUSP1 (dual specificity phosphatase 1)
- HOXA5 (homeobox A5)
- P4HTM (prolyl 4-hydroxylase, transmembrane)
- SEC14L1 (SEC14 like lipid binding 1)
- H2AC6 (H2A clustered histone 6)
- PITPNC1 (phosphatidylinositol transfer protein cytoplasmic 1)
- FOLR1 (folate receptor alpha)
- BTBD3 (BTB domain containing 3)
- SLC12A2 (solute carrier family 12 member 2)

Down-regulated or lower (102):
- FOXF1 (forkhead box F1)
- ESR1 (estrogen receptor 1)
- LTF (lactotransferrin)
- SERPINF1 (serpin family F member 1)
- CD74 (CD74 molecule)
- WFDC2 (WAP four-disulfide core domain 2)
- CPM (carboxypeptidase M)
- LUM (lumican)
- IGFBP3 (insulin like growth factor binding protein 3)
- CTSC (cathepsin C)
- LGALS3BP (galectin 3 binding protein)
- MNDA (myeloid cell nuclear differentiation antigen)
- GUCY1B1 (guanylate cyclase 1 soluble subunit beta 1)
- RNASET2 (ribonuclease T2)
- CD69 (CD69 molecule)
- PYCR1 (pyrroline-5-carboxylate reductase 1)
- CYTH1 (cytohesin 1)
- IL1R1 (interleukin 1 receptor type 1)
- CADM1 (cell adhesion molecule 1)
- G0S2 (G0/G1 switch 2)
- TLE4 (TLE family member 4, transcriptional corepressor)
- PHGDH (phosphoglycerate dehydrogenase)
- OLFML3 (olfactomedin like 3)
- ESRP1 (epithelial splicing regulatory protein 1)
- SNAI2 (snail family transcriptional repressor 2)
- APOBEC3G (apolipoprotein B mRNA editing enzyme catalytic subunit 3G)
- FBLN1 (fibulin 1)
- PTGDS (prostaglandin D2 synthase)
- GPM6B (glycoprotein M6B)
- DCN (decorin)
- ADH5 (alcohol dehydrogenase 5 (class III), chi polypeptide)
- MS4A3 (membrane spanning 4-domains A3)
- LRRC17 (leucine rich repeat containing 17)
- PIK3R1 (phosphoinositide-3-kinase regulatory subunit 1)
- ADA (adenosine deaminase)
- ALDH2 (aldehyde dehydrogenase 2 family member)
- JCHAIN (joining chain of multimeric IgA and IgM)
- LPAR1 (lysophosphatidic acid receptor 1)
- RGS5 (regulator of G protein signaling 5)
- COL4A5 (collagen type IV alpha 5 chain)
- EVI2A (ecotropic viral integration site 2A)
- INSIG1 (insulin induced gene 1)
- QPRT (quinolinate phosphoribosyltransferase)
- MAN1A1 (mannosidase alpha class 1A member 1)
- TACSTD2 (tumor associated calcium signal transducer 2)
- C7 (complement C7)
- CD14 (CD14 molecule)
- MOK (MOK protein kinase)
- RNASE1 (ribonuclease A family member 1, pancreatic)
- KDELR3 (KDEL endoplasmic reticulum protein retention receptor 3)
- PAX8 (paired box 8)
- FAM162A (family with sequence similarity 162 member A)
- CCL2 (C-C motif chemokine ligand 2)
- CYBB (cytochrome b-245 beta chain)
- EEF1AKMT3 (EEF1A lysine methyltransferase 3)
- SERPINA1 (serpin family A member 1)
- PDZRN3 (PDZ domain containing ring finger 3)
- PTPRD (protein tyrosine phosphatase receptor type D)
- AOX1 (aldehyde oxidase 1)
- VSNL1 (visinin like 1)
- MT1F (metallothionein 1F)
- RNASE6 (ribonuclease A family member 6)
- SPATS2L (spermatogenesis associated serine rich 2 like)
- PDGFRA (platelet derived growth factor receptor alpha)
- KRT19 (keratin 19)
- GLUL (glutamate-ammonia ligase)
- BUB1B (BUB1 mitotic checkpoint serine/threonine kinase B)
- POLE2 (DNA polymerase epsilon 2, accessory subunit)
- SPON1 (spondin 1)
- CCL8 (C-C motif chemokine ligand 8)
- CTSH (cathepsin H)
- IFIT1 (interferon induced protein with tetratricopeptide repeats 1)
- CFB (complement factor B)
- PCOLCE (procollagen C-endopeptidase enhancer)
- RAC2 (Rac family small GTPase 2)
- ELANE (elastase, neutrophil expressed)
- LMO4 (LIM domain only 4)
- PSAT1 (phosphoserine aminotransferase 1)
- SERPINE1 (serpin family E member 1)
- GUCY1A1 (guanylate cyclase 1 soluble subunit alpha 1)
- KIT (KIT proto-oncogene, receptor tyrosine kinase)
- DLK1 (delta like non-canonical Notch ligand 1)
- SELE (selectin E)
- DPT (dermatopontin)
- MYC (MYC proto-oncogene, bHLH transcription factor)
- LYZ (lysozyme)
- PTGS1 (prostaglandin-endoperoxide synthase 1)
- ACAT2 (acetyl-CoA acetyltransferase 2)
- CBS (cystathionine beta-synthase)
- CILP (cartilage intermediate layer protein)
- MEIS1 (Meis homeobox 1)
- LEF1 (lymphoid enhancer binding factor 1)
- RNF167 (ring finger protein 167)
- RAD51AP1 (RAD51 associated protein 1)
- NIBAN1 (niban apoptosis regulator 1)
- SEMA3C (semaphorin 3C)
- PLTP (phospholipid transfer protein)
- CXCL12 (C-X-C motif chemokine ligand 12)
- CLEC2B (C-type lectin domain family 2 member B)
- COL6A1 (collagen type VI alpha 1 chain)
- CST3 (cystatin C)
- C2CD5 (C2 calcium dependent domain containing 5)
